Hunk KO mouse GSE14226 sample 1455
Mus musculus, Enrichr library Gene Perturbations from GEO

Study: GSE14226
Set type: genes differentially expressed after knockdown, knockout, mutation or overexpression of the named gene
Resource: http://www.ncbi.nlm.nih.gov/geo/

Up-regulated or higher (289):
Tmcc3, Tgm2, Nupr1, Rhpn2, Dpp7, Msmo1, Adam9, Ltbp3, Cbr2, Itprid2, Dipk2a, Gjb2, Nrep, Kat2b, Scgb1b27, Ccs, Atp2a3, Acot1, Acox1, Col6a1, Cebpd, Shkbp1, Efhd2, Hspa1b, Krt7,
Ndufv1, Scgb2b27, Tmprss4, Grb10, Pdk4, Glmp, Rnf128, Cd14, Arg2, Atp6v0d1, Saa2, Mgll, Cartpt, Elovl4, Krt79, Eya2, Bsg, Folr1, Tsc22d3, Csn2, Sfrp2, H2bc13, Mup10, Abhd5, Anxa1,
C4b, Mmp12, Glipr1, Mucl2, Pcca, Ca3, Cd82, Irs4, Psapl1, Ccnb1ip1, Reep6, Gadd45g, Oat, Wfdc12, Nucb2, Bdh1, Tcim, Saa3, Orm1, Igkv6-23, Ddit4, Cited2, Dmkn, Igkv8-30, Lrg1,
Bglap2, Sox11, Esyt3, Chka, Dnajc15, Shisa5, Dgat1, Chmp1b, Tlcd4, Hsd17b10, Slc45a3, Col6a2, Arhgdig, Klhl5, Mrps16, Thrsp, Igh-VJ558, 6720475J19Rik, Tacc2, Slc3a2, Lsm14b, Cmbl, 2310065H11Rik, Riok3, Hadha,
Ccn2, Elf3, Scrg1, Fam20c, Lmf1, Adm, Adipoq, Bspry, Hmgcl, Pgpep1, Foxq1, Hba-a2, Mknk2, Fam50a, Gpx3, Mpc1, Acaa2, Csprs, Tmc4, Pde7a, Efna1, Cldn4, Hsdl2, Wap, Ech1,
Chi3l1, Pet100, Gphn, Pik3r1, Igsf5, Krt14, Hsd17b4, Il17b, Adcy9, Rasgrf1, Ndrg1, Hcfc1r1, Alad, Txndc16, Tspan1, Lpo, Elf5, Mmp13, Ltf, Pgd, Blnk, Krt19, Tcaf2, Creb3l4, Atp1b1,
Prdx5, Cp, Prb1b, P4ha2, Parp9, Rpl17, Chdh, Ucp1, Epb41l4a, Tjp3, Reep5, Mup7, C3, Nav2, LOC100505088, Cox7a2l, Ppp1r1b, Crip1, Cyb5b, E430024C06RIK, Map1lc3a, Slc34a2, Plekha2, Muc1, Pgap4,
Lratd1, Bcat2, Lamb3, H2bc4, Dram1, Cxcl17, Tax1bp3, Spns2, Capg, Elovl3, Pdgfc, Chpt1, Rhou, S100a11, Dcxr, Jund, Kcnk1, Glul, Ggt1, Aars1, Copz2, Ndufv3, Vamp8, Cdc50b, Prp2,
Ca2, Lzts2, Add3, Cidea, Rab15, Sap30, G0s2, Sftpd, Atp2c2, Nfkbia, Slc16a3, H4c3, BC031181, Tkt, Acss2, Tmem51, Echdc2, Hbb-b1, Cyp2f2, Tfcp2l1, Gpcpd1, Gpr15lg, Gm9790, Por, D17H6S56E-5,
Bscl2, Akr1b8, Ccl28, Stap2, Hspb1, Ca13, H1f2, Trp53inp2, Tmprss13, Acadm, Ephx1, Edn1, Hspa1a, Cryab, Enpp5, Chst1, Ostf1, Xpnpep1, Cytip, Fabp3, Faah, Plekhf1, Taldo1, Apobr, Dusp1,
Bnip3, Itpk1, Dennd2b, Col3a1, Aldoa, Slc28a3, Cfd, Hmgn3, Selenbp1, Slc15a2, Sil1, Osgin2, Lgals3, Saa1, Msra, Hp, Tmprss2, Gsn, Myh4, Scd1, Chad, Sesn1, Ldhb, Atp2a1, Smoc1,
Cyb5a, Paqr4, Ckmt1, AI506816, Chchd10, Ncmap, Alg3, Csn1s1, Bcl2l15, Pdlim3, Vegfa, Pigr, Pip, Glycam1

Down-regulated or lower (311):
1500002F19Rik, 2700079J08Rik, 6430706D22Rik, 6820431F20Rik, Aatf, Abcg2, Adgra3, Akap12, Aldoc, Alpl, Anpep, Aqp5, Areg, Arhgap8, Arhgef1, Arxes2, Atp1a2, Atp6v1c2, AU020206, Aurkb, Bach2, Bag5, BC005685, Bex1, Bex2,
Bex4, Bhlhe40, Bid, Bkgd, Blvra, Bmyc, C1qc, C1qtnf12, Ca12, Ca6, Cald1, Cavin2, Ccnb2, Ccnd1, Cd44, Cd74, Cdc7, Cdca7, Cenpa, Cfap20, Cfap36, Chn2, Cibar1, Ckap2, Clca2,
Col11a1, Col18a1, Col2a1, Col4a5, Col4a6, Col9a1, Col9a2, Col9a3, Comp, Crtap, Csgalnact2, Csn3, Csnk1e, Cstf2t, Ctbp2, Ctdspl, Ctnnal1, Ctsc, Cxcl10, Cystm1, Dapk1, Dcakd, Dcpp2, Ddi2, Deptor,
Dgkz, Dnmt1, Dsp, Duoxa1, Dusp6, Dyrk3, Egln3, Lbp, Eid1, Emid1, Emp1, Enah, Hlf, Epha2, Eras, Errfi1, Etnk1, Etv1, Etv5, Evi5, Evl, Ezh2, F2r, Fads1, Fam174b,
Fam3c, Fblim1, Fbln2, Fbxo17, Fgfr1, Fgfrl1, Fzd9, Gabrp, Gbp2, Gbp3, Gemin8, Ggta1, Gldc, Gm2710, Gm5643, Gm8615, Gng12, Golim4, Gpsm2, Gramd4, Gsdme, Gtpbp3, H19, Hey1, Hmmr,
Homer2, Cpd, Hsd3b7, Htra2, Hunk, Ier3, Ifit1, Ifit2, Ifit3, Ift74, Iftap, Igfbp2, Igtp, Iigp1, Inhbb, Irgm1, Irs1, Itga6, Itpr1, Kbtbd2, Kcnn4, Kctd17, Kit, Klc3, Klk7, Krt5,
Krt6a, L3hypdh, Lama3, Lamb1, Lap3, Lbr, Lce3a, Lgals7, Lig3, Lmcd1, Lpcat1, Lypd3, Mad2l1, Maoa, Mcm6, Mdk, Med30, Mela, Mettl9, Mfge8, Mki67, Ms4a6b, Ms4a7, Mtss1, Myg1,
Ncald, Ncapd2, Nfib, Nfxl1, Nhsl1, Nipsnap1, Npepl1, Npnt, Nr4a1, Nt5dc2, Nudt4, Nup153, Nup160, Nup37, Oasl2, P3h4, Patz1, Pcbp4, Pde9a, Pdlim4, Pdxp, Pdzrn3, Peg3, Pglyrp1, Phc1,
Phc2, Phlda1, Pkp1, Pla2g7, Plekhb1, Plk2, Podxl, Pola1, Pold2, Rbp7, Pot1a, Ppfibp2, Ppic, Ppid, Prom1, Pros1, Pten, Ptgr1, Ptprc, Ptx3, Pygl, Racgap1, Rad1, Rad21, Rap1gap,
Rcn2, Rdh11, Rhno1, Rpa3, Rsad2, Ruvbl1, S100a14, S100a16, S100a9, Scarb1, Secisbp2l, Selenoh, Sema3b, Serpine2, Sgk1, Shf, Shisa2, Siral2, Ski, Skp1, Skp2, Slc16a1, Slc38a1, Slc38a3, Slc6a15,
Slfn4, Smc2, Smo, Smox, Smyd5, Snorc, Snx1, Socs2, Sox2, Spag5, Sparcl1, Spr, Spred1, Spred2, Spry2, Sqle, Srebf1, Srgn, St6galnac4, Stac2, Stard3, Stk26, STRA13, Tceal8, Tesc, Tfrc,
Tgfb3, Tgfbi, Tgif2, Tgtp1, Tinagl1, Tk1, Tm4sf1, Tm7sf3, Tmem106c, Tmem223, Tmem47, Tmem54, Tnc, Tpd52l1, Tpst1, Trf, Trim11, Trim46, Tspan2, Tspan7, Ttk, Ttc8, Ttpa, Ubald2, Ube2t,
Usp22, Usp24, Utf1, Wsb1, Zdhhc20, Zfp239, Zfp422, Zhx1, Zwilch
